Organism: Homo sapiens
Source: Harmonizome dataset Tahoe Therapeutics Tahoe 100M Perturbation Atlas
Set type: drug perturbation
Association: gene-drug perturbation associations by differential expression of gene following drug perturbation
Measurement: gene expression by RNA-seq

Increased expression (100):
SLC12A2, FAT1, LMO7, SPTBN1, CEMIP, HSP90AA1, HSPA8, EEF2, DSPP, KRT8, TIPARP, KRT18, LGR4, MYH9, TRIM2, EXT1, VEGFA, HNRNPA1, H1-0, NEBL, MUC13, KLF5, SHROOM3, PELI1, CDH17,
NEDD4L, TXNIP, LPP, EEF1A1, PABPC1, PLEC, ATXN1, AGAP1, SPATS2L, MYO1E, PIGR, LOC102724023, SORL1, SPTAN1, HDAC2, ARHGAP42, TGFBR3, NFE2L2, LOC112694756, CANX, FTH1, PARD3B, SMYD3, ROCK2, SOS1,
AXIN2, ETS2, STC2, CEMIP2, PTPRK, TTC3, MYO5B, GAREM1, HUWE1, MLEC, SEPTIN9, TSC22D1, APP, HIVEP2, HSP90AB1, SRRM2, CRIM1, FOXP1, SOX9, ATP2A2, SMAD2, PDZD8, DYNC1H1, PARP4, EIF4G2,
CTBP2, ANXA11, MACF1, MYOF, AFF1, PTBP3, PHF3, DSCAM, IQGAP1, ZBTB20, TBC1D8, NONO, ARHGEF12, NUMA1, DDX5, SIM2, TEAD1, OSBPL10, ITPR2, CUX1, SAMD4A, AFDN, USP9X, SET, GAK

Decreased expression (100):
PTMA NPSR1 TMSB10 MUC6 CD55 RPS6 RPL35A MUC5AC RPL37A GREB1L GAPDH RPS19 RPLP1 VCL LAMA4 HSPA5 RPLP2 GPRC5A RPS29 RAP1B HSP90B1 AREG RPL23 RPL34 SERPINB1
GOLGA4 PHLDA1 B2M RPL9 RPS24 RPL31 CALB1 RPS25 VMP1 ANTXR2 PLAUR HMGA1 RPL36 S100A6 RPS13 MT2A ISG15 TFF3 RCOR1 FBXO11 MAML2 RPS27A TFF1 RPS11 LSAMP
RPS8 UQCRB GNAS RPS23 RPS17 LRCH1 RPL11 ANXA2 PTPN12 RPS2 PSD3 S100P S100A9 RPS14 DCBLD2 RPL28 CYP3A5 TPT1 SLCO1B3 FBXW7 ZCCHC7 S100A14 RPL13A USP53 AGR2
DEK RPS16 TMEM165 RAB5A RTN4 GRIN2B HM13 EGR1 RPL12 RPL17-C18orf32 FERMT1 GMDS CLDN7 GCC2 HSD17B12 ZC3HAV1 BAIAP2L1 PNISR RPS15 VIM RNF217 RPL37 MXD1 RPL26 RPL35

Set: TAK-733_LS 180
TAK-733 perturbation in LS 180 cell line (Tahoe Therapeutics)
